# DDHD2

Organism: Homo sapiens
Source: Harmonizome dataset CM4AI KOLF21J CRISPRi Gene Perturbation Atlas
Set type: gene perturbation
Association: gene-gene perturbation associations by differential expression of gene A following perturbation of gene B
Measurement: gene expression by RNA-seq

DDHD domain containing 2. This gene encodes a phospholipase enzyme containing sterile-alpha-motif (SAM), WWE, and DDHD domains. This protein participates in membrane trafficking between the endoplastic reticulum and the Golgi body. Mutations in this gene can cause autosomal recessive spastic paraplegia 54. Alternative splicing results in multiple transcript variants. [provided by RefSeq, Dec 2013] (NCBI Entrez Gene Database, 23259)

Increased expression (240):
CLDN5, XAF1, ACTG2, DEDD, CELF3, SCGB3A1, DNASE1L3, CAPNS2, ZBTB42, ZNF560, AIFM3, PRKAB2, ADGRE3, SUPT6H, ACTL8, OR2A5, DNAI2, FAM3D, WEE2, PDILT, SBK3, CFHR3, ENPP6, TSHB, LAX1,
SIGLEC9, ATP1B1, LONRF2, NPIPA7, IDUA, VSX1, MPO, VCX, TMC2, KLLN, HMX2, AIPL1, GSTT2, GMNC, NEUROG3, SPINT3, PECAM1, CXCL2, GADL1, CACNG1, C2orf80, RGPD3, OXCT2, CPB1, RLN1,
C16orf86, PRR27, NXPE1, COXFA4L3, GOLGA6L7, NFIX, SPATS1, UNC93A, PROP1, GPR35, BNC1, SCN4B, POM121L2, PLCZ1, OR6F1, PHF24, NECTIN4, H2BK1, C17orf113, CFAP97D2, SMIM45, TMEM238L, OR52P1, LY6L, CATSPERZ,
CFAP119, INKA1, MYL11, BATF3, APOBEC3H, ALG10B, BARX1, OVOL3, IL5, SCRT2, ZIC4, CXCL14, SCN10A, MAL, DAO, AMBP, TAS1R1, PABPC1L2B, ANO3, OR52E5, BHLHE41, HTR3E, GATA2, CLEC6A, SLC22A1,
C4orf50, CNTN5, DLK2, NPIPB8, CHRD, CHRFAM7A, TAF7L, ALDH3B1, GABRR3, RANBP3L, TMSB4X, CGB7, ODF1, RSPH10B, RPS25, VWA7, P2RX2, HKDC1, WFDC1, ANKRD63, MFSD6L, DES, RPA4, A3GALT2, ALPK1,
TMPPE, ABCG8, TTLL10, LCNL1, S100A12, ANKRD65, P2RX1, SIAH3, TEX11, FLRT2, NXF2B, EFCC1, NKX6-3, C11orf42, KLHDC1, PCDHAC1, GPRC6A, TM4SF19, GBX1, SRRD, QRFP, IFI35, UBXN10, ZNF843, CFAP47,
C8B, MESP1, BSPH1, TF, AMN, SIGLEC11, NT5C1A, GPR68, PENK, TMEM255A, MAGEA12, POTEC, ABRA, AOC1, MT1M, NLRP3, CHRM4, CHRM1, CLNK, TMEM215, AQP1, ANXA1, MSANTD1, TGM1, TGM6,
SLC28A1, CMPK2, AMER2, ZC2HC1B, FGF8, SLTM, PCIF1, RORC, SERPIND1, REEP1, PRSS22, OR10G4, AGR3, PODN, MEIG1, EPO, EYA4, UPP2, CCDC43, IKZF4, PRKG2, SLC8A3, C1orf21, PIM2, STMN1,
P4HTM, SPRR2F, AXIN2, SLC75A1, ATP8B1, DACT3, SYCP1, DCAF12, MRPL39, MAP1LC3A, RIPOR3, KLHDC8A, IP6K3, ARHGAP17, ZNF552, PNISR, TRIM23, RPS27A, SDF2L1, ATP6V0A2, PLCB3, PGAP2, RBM17, RMI1, SMAD3,
SMAGP, SCN5A, CAMSAP2, HNRNPDL, FLVCR1, CHEK1, BRD8, COLGALT1, CABLES2, SCTR, TCL1B, FEZ1, VLDLR, SPAG1, GPAT3

Decreased expression (106):
ATG4A, RHBG, SLC24A4, NUDT7, LAMC2, NDST2, CCDC158, SRRM5, ZEB2, GIP, OLFM3, ZNF185, PARP15, DPYSL4, NPTX2, TRIB1, HRC, BIRC2, ALDH1A1, SGMS2, CHRDL2, CCDC30, TNFRSF13C, EFCAB5, C7orf78,
TRIM2, ADPRHL1, ZNF524, EFL1, ADAM11, H2BC12, SAXO4, SPMIP6, UFSP1, FAT2, PCP4L1, SLC12A1, NKX3-1, CAMK2A, MRAP, CPED1, PCDHGA7, LOC107986837, TRIM68, ACMSD, BRDT, TRHR, N4BP1, CDK15, PNO1,
GRID1, BBS12, SLC25A20, TTC28, CCDC77, MXD3, GPR87, KCNK13, CARM1, ZDHHC12, LAPTM4A, ADCK2, BOC, UMAD1, PPP2R2B, DSP, SLC39A9, DNAJC16, SAMD3, PJA2, ZSCAN5A, USP7, ZP3, BICRA, COCH,
HIBCH, KBTBD12, RADX, TEKT3, NMT1, SBK1, BTF3L4, SLC43A2, TSPAN17, NKAIN4, ASXL3, FAM47E, ZNF618, MAFF, CPE, URB1, SPRY3, SH3GLB1, EMP2, TSSK3, NEDD4, PRKCQ, TSGA10, CNOT6, TMEM26,
INTS11, SLC16A5, ANXA11, ACACB, E2F6, RAD51AP1
